Organism: Homo sapiens
Source: Enrichr library LINCS L1000 Chem Pert
Set type: genes differentially expressed after treatment with a drug or compound
Resource: https://clue.io/

Up-regulated or higher (74):
- ACKR4 (atypical chemokine receptor 4)
- ADCY2 (adenylate cyclase 2)
- ADCYAP1 (adenylate cyclase activating polypeptide 1)
- ADH5 (alcohol dehydrogenase 5 (class III), chi polypeptide)
- AMDHD2 (amidohydrolase domain containing 2)
- APOE (apolipoprotein E)
- ARHGAP33 (Rho GTPase activating protein 33)
- ARHGAP35 (Rho GTPase activating protein 35)
- ARRB2 (arrestin beta 2)
- ASRGL1 (asparaginase and isoaspartyl peptidase 1)
- ATIC (5-aminoimidazole-4-carboxamide ribonucleotide formyltransferase/IMP cyclohydrolase)
- ATP1A1 (ATPase Na+/K+ transporting subunit alpha 1)
- ATXN10 (ataxin 10)
- BAG3 (BAG cochaperone 3)
- BIRC3 (baculoviral IAP repeat containing 3)
- C2CD5 (C2 calcium dependent domain containing 5)
- CA14 (carbonic anhydrase 14)
- CCL25 (C-C motif chemokine ligand 25)
- CDH3 (cadherin 3)
- CDHR1 (cadherin related family member 1)
- CEP76 (centrosomal protein 76)
- COIL (coilin)
- COPS7A (COP9 signalosome subunit 7A)
- CPED1 (cadherin like and PC-esterase domain containing 1)
- CRBN (cereblon)
- DBH (dopamine beta-hydroxylase)
- DNAJB4 (DnaJ heat shock protein family (Hsp40) member B4)
- DYNC2LI1 (dynein cytoplasmic 2 light intermediate chain 1)
- EMC7 (ER membrane protein complex subunit 7)
- EN1 (engrailed homeobox 1)
- EPOR (erythropoietin receptor)
- FAM149B1 (family with sequence similarity 149 member B1)
- FBXO9 (F-box protein 9)
- GRID2 (glutamate ionotropic receptor delta type subunit 2)
- GYS1 (glycogen synthase 1)
- HEG1 (heart development protein with EGF like domains 1)
- IL17RC (interleukin 17 receptor C)
- IL6ST (interleukin 6 cytokine family signal transducer)
- JADE2 (jade family PHD finger 2)
- JPT2 (Jupiter microtubule associated homolog 2)
- JUN (Jun proto-oncogene, AP-1 transcription factor subunit)
- MAIP1 (matrix AAA peptidase interacting protein 1)
- MNAT1 (MNAT1 component of CDK activating kinase)
- MTCL1 (microtubule crosslinking factor 1)
- MVB12B (multivesicular body subunit 12B)
- NEU2 (neuraminidase 2)
- NOS3 (nitric oxide synthase 3)
- NPDC1 (neural proliferation, differentiation and control 1)
- NSUN6 (NOP2/Sun RNA methyltransferase 6)
- PHKB (phosphorylase kinase regulatory subunit beta)
- POLR1HASP (POLR1H antisense, pseudogene)
- PSMA2 (proteasome 20S subunit alpha 2)
- REX1BD (required for excision 1-B domain containing)
- SNCA (synuclein alpha)
- TAPBPL (TAP binding protein like)
- TNFAIP8 (TNF alpha induced protein 8)
- TRAPPC3 (trafficking protein particle complex subunit 3)
- UBE2C (ubiquitin conjugating enzyme E2 C)
- UBQLN2 (ubiquilin 2)
- ZNF783 (zinc finger protein 783)
- ZNF839 (zinc finger protein 839)
- ZNF84 (zinc finger protein 84)
- ZNF93 (zinc finger protein 93)
- ZNHIT1 (zinc finger HIT-type containing 1)
- ZNHIT2 (zinc finger HIT-type containing 2)
- ZNHIT3 (zinc finger HIT-type containing 3)
- ZNRF4 (zinc and ring finger 4)
- ZP2 (zona pellucida glycoprotein 2)
- ZPBP (zona pellucida binding protein)
- ZRSR2 (zinc finger CCCH-type, RNA binding motif and serine/arginine rich 2)
- ZSCAN12 (zinc finger and SCAN domain containing 12)
- ZSCAN16 (zinc finger and SCAN domain containing 16)
- ZYX (zyxin)
- ZZEF1 (zinc finger ZZ-type and EF-hand domain containing 1)

Down-regulated or lower (32):
- TOMM70 (translocase of outer mitochondrial membrane 70)
- EPHA3 (EPH receptor A3)
- AFM (afamin)
- AOX1 (aldehyde oxidase 1)
- CD247 (CD247 molecule)
- TATDN2 (TatD DNase domain containing 2)
- YWHAH-AS1 (YWHAH antisense RNA 1)
- NUDT9 (nudix hydrolase 9)
- AGL (amylo-alpha-1,6-glucosidase and 4-alpha-glucanotransferase)
- LPGAT1 (lysophosphatidylglycerol acyltransferase 1)
- INTS3 (integrator complex subunit 3)
- ATXN7L1 (ataxin 7 like 1)
- B4GALT1 (beta-1,4-galactosyltransferase 1)
- IFT122 (intraflagellar transport 122)
- CYLD (CYLD lysine 63 deubiquitinase)
- BRD3OS (BRD3 opposite strand)
- CALM1 (calmodulin 1)
- FGA (fibrinogen alpha chain)
- F11R (F11 receptor)
- ALG6 (ALG6 alpha-1,3-glucosyltransferase)
- LHCGR (luteinizing hormone/choriogonadotropin receptor)
- HADHA (hydroxyacyl-CoA dehydrogenase trifunctional multienzyme complex subunit alpha)
- TLCD3A (TLC domain containing 3A)
- ZNF10 (zinc finger protein 10)
- APRT (adenine phosphoribosyltransferase)
- PKIG (cAMP-dependent protein kinase inhibitor gamma)
- IL16 (interleukin 16)
- PDE4DIP (phosphodiesterase 4D interacting protein)
- ART3 (ADP-ribosyltransferase 3 (inactive))
- DCAF6 (DDB1 and CUL4 associated factor 6)
- MBNL1 (muscleblind like splicing regulator 1)
- CDK5RAP3 (CDK5 regulatory subunit associated protein 3)

Set: CPC014 PC3 6H-gr-237-10.0
